# Cell-essential genes in PEO1

Organism: Homo sapiens
Source: BioGRID ORCS
Library: Human CRISPR Library v.1.1 (CRISPRn, knockout, Cas9)
Format: Pool, negative selection
Genes scored: 17995
Analysis: BAGEL
Hit criterion: Score.1 (Bayes Factor) > 0.0
Study: Behan FM (2019), PMID 30971826

Genes with a Scaled Bayesian Factor (BF) greater than 0 were identified as fitness genes (hits) for this cell line in this CRISPR screen. The modified BAGEL analysis computed gene-level BFs by the sgRNAs by averaging them instead of summing them. A 5% FDR threshold was used.

Hits (1721):
YRDC, XAB2, WDR33, VCP, UBL5, UBE2I, TUBB, THOC2, TBC1D3F, SRP54, SNRPG, SNRPF, SNRPE, SNRPD3, SNRPD1, SNRPA1, SMU1, SF3B5, SF3B3, SF3A3, SEC61A1, SEC13, RUVBL2, RPS7, RPS4X,
RPS3, RPS29, RPS28, RPS20, RPS19, RPS18, RPS15A, RPS15, RPS14, RPL5, RPL37A, RPL34, RPL30, RPL3, RPL21, RPL17, RPL15, RPL13, RPL12, RPL11, RPA3, RPA1, RGPD6, RBX1, RAN,
PUF60, PSMD11, PSMB6, PSMB4, PSMB3, PSMB1, PSMA6, PRPF38A, PRPF31, PPIL2, POLR3B, POLR2E, POLR2A, PLK1, PKMYT1, PHB2, PFDN6, PAFAH1B1, LTO1, NPIPA5, SNU13, MCM7, MARS1, MAD2L1, LSM7,
LSM5, LSM3, LSM2, LONP1, KIF11, IARS1, HSPA9, HMGCS1, H2BC9, H2BC7, H2BC3, RACK1, FAM86B1, ERH, EIF3F, EIF3B, EIF3A, EIF1AX, EFTUD2, EEF1A1, DYNLRB1, DYNC1I2, DTL, DHFR, DHDDS,
DARS1, CSE1L, COPS5, CDT1, CDK1, CDC27, CDC23, CDC16, CCT8, CCT3, BIRC5, BCL2L2-PABPN1, BANF1, AURKB, ATP6V1H, ATP6V1A, ATP6V0D1, ATP6V0C, ANAPC10, ABCE1, PRPF19, PHB1, RPS11, RPS23, RPL10A,
RPS12, POLD1, EIF4E, QARS1, PPIL1, UBR4, KIF23, PSMA3, SRSF2, NCBP2, PRELID3B, IMP3, ALG2, SF3B6, SF1, RPS21, RPL27A, SKP1, FAU, ORC6, HNRNPK, DNM2, RPA2, MED11, NUTF2,
ATP2A2, HINFP, LRR1, ASPM, PPAN, SPC25, PSMD13, UBTF, RPL36, RRM1, SF3B4, INTS11, WDR77, RPL31, SARS1, RPL23, RPL19, MED20, RPL38, PCNA, DAD1, PLK4, POLR2B, CRNKL1, POLR3A,
MCM2, INTS9, EEF2, NAA50, TONSL, TSLIG1, VARS1, POLR2C, MFN2, CDC26, SCAP, RPL8, ESPL1, RTF2, COPB1, VPS25, PSMA1, RPL18A, PLGLB2, TOP3A, DDOST, UBA52, RPL7A, PPP1R11, EIF3D,
ANAPC2, CDC7, COPS6, VPS28, NAPA, CKAP5, RPS8, PRC1, POLR2K, TUBGCP4, SRSF1, COPB2, XRCC6, PELO, ARIH1, TCP1, GINS1, CLP1, NCBP1, H2AC14, RPL23A, LYRM4, VMP1, PSMA7, GTPBP4,
SNRNP35, IGBP1, NDE1, PRELID1, TOP2A, SPOUT1, ALDOA, PRPF4, POLR1F, POLR2F, DONSON, RANGAP1, MED22, RPL6, CCT6A, NOP58, U2AF1, FARSB, ELAC2, ACTL6A, GPN2, TANGO6, PLRG1, SRSF3, PPWD1,
RPS5, SMC5, SNAPC3, SF3B1, PSMC3, CIAO3, CWC22, RCC1, EXOSC9, U2AF2, SFPQ, SUPT6H, EIF2B2, MCM3AP, TUBGCP3, SUPT5H, KARS1, YARS1, CARS1, WDR70, CHMP2A, SS18L2, SRBD1, DDX5, RBM14,
ABCB7, RPL24, NUP88, DCP2, DDX56, PSMG4, CCNK, ARL2, CTDP1, POLR2G, SLC7A6OS, ALG1L1P, CDC5L, UTP4, PYROXD1, SOD2, ACTR10, SRP19, CDK9, TRAPPC8, ACTR1A, MDN1, CFAP298, RACGAP1, SMG6,
LSM4, SART3, PSMB5, EIF4A3, GSPT1, NAA38, SSU72, NAA15, NUP85, PRPF8, PTPN23, PGD, CCNA2, IPO13, PCID2, TUBG1, CDC20, LAS1L, PRIM1, BYSL, INCENP, NIP7, SPCS3, RPL32, EIF6,
GTF2B, POLR2D, MED31, NSF, PSMA5, PSMA2, KAT8, ERCC3, CTCF, NUBP1, FBXO5, TICRR, RPS16, EIF5A, RPL26, PCBP1, MYC, GUK1, SNRNP200, NCAPG2, RPSA, BRF1, LARS1, ISCU, RPL7,
HAUS7, EXOSC6, CSNK2B, PMF1, CDC45, SAE1, BRF2, TRAPPC3, DTYMK, TRMT112, PSMB2, PAM16, WDR46, EXOSC2, RPAP1, THOC5, TSR2, COPZ1, USP39, RHEB, RRM2, PSMB7, EIF2B4, ANKLE2, NOP16,
GINS2, POLA2, SPPL3, SPDL1, SRSF7, UFD1, SMC6, NUP93, RBMX, OGT, PSMG1, CPSF3, CHEK1, MRPS21, PRMT1, SDE2, COG8, HNRNPL, CIAO2B, TAF6, ATR, GTF2E2, ALG11, CHAF1B, NEDD8,
CNOT3, GABPA, ZBTB35, MED27, CCND1, KIF4A, TARS1, RRN3, ANAPC4, KPNB1, NUF2, ATP6V1B2, SENP6, INTS7, NSL1, NARS1, SACM1L, MPHOSPH10, PSMD12, DDB1, NCAPH2, SYF2, EPRS1, DNAJA3, MED6,
EIF2B5, AARS1, NSMCE4A, PRPF38B, RFC5, ARGLU1, SNRNP40, HAUS1, COPS2, SNRNP25, BRIX1, ANAPC1, HAUS3, TOPBP1, TUBGCP2, CIAPIN1, NEDD1, WTAP, CENPW, EXOSC4, TAF1C, SNRPB, TTC27, SUPT16H, MCM5,
EXOSC7, UTP6, TPR, THOC3, TBL3, COPA, YJU2, RRP9, SOD1, SLU7, CHAF1A, NDUFC2-KCTD14, TINF2, EIF2B3, RPL35, MFAP1, HEATR1, GPN1, ABT1, POP5, NUDT21, TOP1, COPS8, WDR43, DHX37,
SPC24, USP5, POLR3E, CCT2, YKT6, PSMG3, SNRNP70, RPLP2, NOP56, MAT2A, PPP1R8, GTF2E1, LUC7L3, PGAM4, EDC4, RPL18, EIF3I, TRAPPC1, BUD23, NKAP, PSMC6, TXNL4A, RUVBL1, ATP6V1E1, SF3A2,
RPS9, DYNC1H1, BUD31, ATP6V1G1, PSMD14, OGDH, COG3, RBM22, RCL1, RBM25, NAPG, DDX47, NVL, TIMM13, ATP5F1D, PWP2, SNRPD2, BORA, CLTC, USP17L5, NRF1, SDHC, NSMCE2, YAP1, PRAMEF6,
H2BC15, SLC35B1, KIF18A, LCE1E, H2BC21, MEPCE, KANSL3, ACTR6, EXOSC3, BCAS2, GMPPB, RPS27A, RRP12, GARS1, TUT1, RGPD2, RPL4, TNPO3, GMPS, POLR3F, SNRNP27, RSL24D1, RAD1, SGO1, SEC61G,
CDK11A, POLR3C, PSMD2, FARSA, POLE, XRCC5, SUMO2, EXOC3, PSMD3, TFIP11, SF3A1, SNAP23, YBX1, WDR75, FAR2, CCT7, INTS2, DBR1, CENPM, PPP1R7, SYVN1, CRCP, MED14, WDR18, TRA2B,
PHAX, POLR2L, NCAPD2, NUP155, POLR3K, NUP133, RPL14, TFRC, CENPE, DHX16, POTEJ, BUB3, USPL1, TTC1, TRIM49D1, NUP214, TUBA1B, NSMCE3, SAP18, POLE2, H2BC4, ATP6V1D, ZNHIT2, UBE2M, MED4,
DUT, CENPK, NSMCE1, RPS25, TRNAU1AP, RPP38, PAK1IP1, RPLP1, VCY, CHERP, POMP, RPLP0, TP53RK, YAE1, ATP1A1, TXN, GNL3, DDX10, RRP15, RFT1, TBCD, RIOK1, SON, SNW1, HAUS6,
CIAO1, GPS1, WARS1, DDX3X, NUDT4, CMPK1, CRLS1, MAK16, SEH1L, NUP160, RFC2, DSN1, GRPEL1, RPS2, RNF113A, UPF2, SMC4, NELFB, NOL6, FNTB, TUBA1C, OSGEP, ZCCHC9, HARS1, RPS24,
DDX18, UPF1, RARS1, RAD51, AHCTF1, RPS6, MIS12, EIF2S3, NUS1, ZBTB17, DHX15, SKA1, UBAP1, HTATSF1, ATXN7L3, SSRP1, MCTS1, NIFK, RIC1, SNAPC1, CEP85, SRSF6, ISY1, RPF2, SLC39A7,
LIMS3, PHF5A, TFDP1, WDR7, RPAIN, PFDN2, AP2S1, RAE1, CDC123, TIMELESS, MCM6, RHOQ, EXOC2, GINS4, NMD3, RNF4, RPS13, WDR12, GINS3, CENPN, CALM2, AP2M1, EIF1AD, ETF1, NOC4L,
ATRIP, CSTF3, RNF20, CDC42, FUBP1, ACTG1, LCE2A, DNAJC19, AQR, RRS1, RPL13A, HSCB, POLR1C, TM9SF2, POLR2H, COPE, CSNK1A1, ATP5F1A, PDCD7, GPKOW, ENY2, ADSL, TRAPPC11, EIF3H, KRTAP9-4,
H2BC11, RSL1D1, PMF1-BGLAP, CCT4, EIF4A1, LLPH, CDC37, TBP, GLRX3, SLC25A38, SMARCB1, ZPR1, GTF2A2, MZT1, DKC1, MASTL, NOL7, KRTAP5-10, SCFD1, NCAPD3, GTF3C1, KIN, EIF2S1, TARDBP, RPL22,
OPA1, SMG7, VIRMA, BMS1, H2BC13, DHFR2, KRTAP5-6, VDAC1, DDX39A, RPL7L1, SRRT, RRP1, SMC2, INTS1, COPG1, RPL36A, RAC1, MCM4, BANP, GAPDH, RINT1, WEE1, TAF1, HAUS4, NOL9,
CPSF2, EEF1B2, UBA2, RPL27, UBA1, NOP9, SF3B2, RBM8A, CCT5, INO80, DDX46, RASA4, KRTAP4-12, NPLOC4, ATP5PF, DDX51, RTCB, NOL10, PRP4K, POLR1H, NUP50, CACTIN, TXNL4B, NUP43, ANAPC5,
ATP6V0B, PREB, HMGA1, FNTA, SYS1, SBNO1, MTBP, FCF1, NUP35, COPS4, GART, NOL8, PRPF39, PELP1, PSMD7, PSMC1, NLE1, RPP21, ZNF830, PPP2R1A, COX17, MAX, DHX38, GTF2H3, RBM17,
MCM3, MED30, UTP25, GTF2F1, NUP153, DNAJC17, U2SURP, NELFCD, CENPA, RABGGTB, SNAPC2, POLD3, PPP1R10, PNN, CCDC12, NDOR1, AFG3L2, SEM1, URI1, WDR3, ZC3H13, HAUS5, TAF1B, POM121C, PSMD6,
DENR, SRSF11, SEC16A, ECD, LCE1A, KRTAP4-11, PISD, TMEM258, DHX36, SYMPK, AKIRIN2, POLD2, ZNF335, MT1E, POLA1, SCD, PNMA6A, MCRS1, RFC4, NUMA1, POLR2I, ATP6AP2, PSMA4, SMARCE1, NUP107,
VNN2, PRPF6, PDPK1, LSM6, WWTR1, MTOR, NSA2, PPP1CB, GGTLC2, ARCN1, FDPS, ZNG1A, HYOU1, SKIC8, ATP6V1F, DDX54, ALYREF, RPS10, DCTN4, NHLRC2, H2BC8, TBCB, DDX49, SETD1A, CDC73,
TPT1, RAD9A, PRPF3, PTTG1, EXOSC8, KANSL2, GBF1, DGCR8, GTF2H2C, RFC3, POLR1A, ATL2, CDC6, WDR36, POTEI, KANSL1, MTREX, SMC1A, ELOB, PSMD1, EXOSC5, SPCS2, TIMM44, ACTR8, HDAC3,
INTS4, SUDS3, ILF2, FAM32A, SRP9, NHP2, RBM48, PCBP2, EIF3CL, PDCD11, GMNN, METTL14, FDX2, PNO1, ERCC2, HSPA8, SMNDC1, IFITM3, DCTN3, GAK, EIF2B1, MED9, ACTR2, UBE2C, EIF2S2,
RNPS1, UTP15, ARHGAP29, ESS2, KRR1, LTV1, DDX6, YY1, TSR1, GPN3, HCFC1, ZC3H18, MMS22L, SMARCA5, PSMD4, HBS1L, SASS6, NCAPG, RPL35A, PSMC4, ICE1, SKA2, ATP13A1, SRP68, RNGTT,
INTS3, PTPN11, PSMG2, MRGBP, NRBP1, PES1, DLST, NAT10, PDAP1, CHMP6, ZNF730, HJURP, PPIE, WDR5, CNOT1, UTP14A, STRIP1, CTDNEP1, IGF1R, CPSF6, H2AC11, ALG1, HNRNPC, NOC2L, URB2,
TRAPPC5, FRG2C, MBTPS1, OIP5, TOMM40, UGT1A5, H4C11, CNOT9, NUDC, PGGT1B, RBBP6, POLR1B, BIRC6, TAF13, IMP4, STX4, GFPT1, GNL2, RAD17, UTP20, SNAPC5, EIF3M, COG4, NSRP1, KPNA4,
PMPCB, TRAIP, DDX52, EIF3C, STXBP3, LCE1F, HUS1, ATP5PO, IARS2, BCAP29, TTF1, DHX9, CAND1, YJU2B, LAMTOR3, ATP6AP1, ESF1, DCTN2, NONO, DAP3, ABCF1, TRRAP, EIF5, RGPD1, NXT1,
NIT2, ATF4, RPP40, MRPS5, TAF1A, MNAT1, ACACA, NFYC, SNRPC, H2BC6, CTNNBL1, NUP62, RAB6A, PPP1R15B, EIF3L, AKR1B15, AAMP, CLASRP, POP7, PGK1, CCP110, CHCHD4, ORC1, ZNF492, BARD1,
RBM42, THAP1, PABPN1, ZNF207, XPO5, SART1, TAF1D, GTF2F2, SAP30BP, SPRTN, TAF12, NRDE2, CAB39, MRPL10, ETFRF1, NFRKB, TERF1, H3-4, MRGPRX3, GOSR2, DDX41, USP10, PPP1CA, SRCAP, RABGGTA,
PPP1R2, ADSS2, GIGYF2, ELOC, UBB, TSG101, ISY1-RAB43, ATP5MG, INTS8, AURKA, BUD13, RNMT, GTF2H4, GTF3A, PITRM1, PDRG1, SSX4, RMP64, ZNF212, LETM1, HAUS2, POP1, DDX20, PGAM1, LCE2C,
ZNG1C, TRNT1, RRP36, KRT8, TUBGCP5, PRR13, NUP58, THOC1, NDC80, TRIAP1, TUBGCP6, HSPA5, SDHB, ANAPC11, MRPL28, DHX8, TAF10, CPSF1, RPS19BP1, NUP42, RAP1B, IK, MRPL34, RBMX2, WDR25,
RBM19, TAFAZZIN, TTK, INO80B, YTHDC1, ARPC4, COG1, LCE2D, SFSWAP, LAMTOR2, SSX2, GLE1, NAA10, PRPF40A, CRKL, RPAP3, GAR1, NDUFB3, STIL, RPN1, PPA1, DDX27, PPP4C, SRPRA, EIF4E2,
RPP30, CLNS1A, TRPM7, POT1, PFDN4, ZMAT5, MED18, SKA3, SUGT1, H2AC12, AARS2, VPS50, SSB, DROSHA, TMA16, GOT2, DUXA, XPO1, AMD1, GNL3L, NACA, GABPB1, EAPP, PSMC2, LSG1,
PMPCA, RRAGC, RRP7A, NELFA, PKM, ANKRD28, MAP1LC3B, MIS18BP1, RBBP5, EGR2, KRTAP5-11, SPICE1, PRPF18, PCM1, SDAD1, TIMM9, MRPS14, XRCC2, URB1, SIN3A, ATP6V1C1, MED10, TRMT10C, RBM10, TEAD4,
FIP1L1, DNTTIP2, DNAJC8, PCNT, TOMM22, ALG14, EIF5AL1, ACTR3C, UBE2V1, PPIAL4G, ILF3, PFN1, ZRANB2, EIF4G1, TXNRD1, CERS2, ATP5PB, KRTAP9-6, KCMF1, ATP5F1B, WDHD1, ACIN1, NFYB, PPRC1, ISG20L2,
IDH3A, TMEM242, ELL, OTOP1, TAF5, GNB1L, CCDC152, COX19, MRPL46, RAMAC, H2AC17, FBXW11, FSAF1, RRAGA, PAXBP1, EXOSC1, PFAS, HAUS8, NUP205, ZNF431, NCKAP1, COPS3, UBE2L3, DIS3, GGTLC1,
RPN2, SRRM1, RPL37, ANLN, HIKESHI, CHCHD3, FRG1, XRN1, EBNA1BP2, CRCT1, RNPC3, NOLC1, MED28, SRPRB, NXF2, LOX, TRAPPC2, ZNF407, NAP1L1, MCL1, AFG2A, UCHL5, SEC61B, RBBP8, ARPC3,
HNRNPH3, NOB1, PRMT5, SRP14, RPAP2, HYPK, NOL12, JMJD6, DDX21, GTF3C2, KRTAP4-2, TRAPPC13, BET1, UTP23, BCLAF1, DDX23, CLSPN, TEX10, KIF20A, ZBTB11, BOP1, EIF3J, CCNH, XRCC3, GOLGA6A,
H3C14, TGS1, CCNB1, CD46, PCDHA8, SUGP1, RAET1L, GUCA1C, HMGB3, ATG3, UBE2S, CXCL2, EIF3G, HSP90B1, CEBPZ, RBBP4, APBB1IP, EEF1AKMT2, PDE12, ODF1, DRC1, SLC25A33, UTP11, TMA7, CYP3A43,
ZNHIT6, SRF, SNAPC4, RPP14, TPRKB, CCNYL1, EFR3A, INTS12, CDC40, THOC7, BRD2, TMEM184C, EIF4B, VPS13D, POLR1D, CLUH, ARL4A, DPAGT1, C8orf88, MAGOH, RNASEK, CDCA8, NRDC, BTBD7, UTP18,
VPS54, VPS18, NUP54, LAGE3, DMRTC1B, ATP5ME, ATP5F1C, FAM177A1, CEP192, KMT2A, H2AJ, IDI1, TRIM49, CKS2, CNOT7, ERCC6L, PARL, VPS35, LIMS4, H2AB1, CTAGE9, 729574, ACTB, TMED2, SVBP,
SMC3, RNF212B, MRPS28, H2BC26, PIGS, MTHFD2L, ATXN10, TIPIN, PTPA, MORN2, RAD21, MBTPS2, EEF1G, MAPRE1, NEDD4L, MAGED4, DMAP1, TAF7, LIN9, DEXI, TMED10, HNRNPU, USP8, CHMP5, PRRC2C,
CEP162, HNRNPA1, BCCIP, MIA2, HAPLN2, C12orf75, H2BC5, NUBP2, CCDC82, RPTOR, MRPS10, GSTM1, MED21, PFDN5, ZNF559, NOPCHAP1, FAM133B, KRTAP10-4, CDK7, SBDS, HGS, CEP350, H2AC15, COX20, TMEM243,
MARS2, SPRR2G, DCTN6, MRPL45, F8A3, ZNHIT3, UPK3BL1, FANCI, MED7, TUBB4B, ALDH9A1, LIG1, UBE2NL, KIAA0825, SNAPIN, OSBP, IPMK, NUP98, PI4KA, DNAJA1, ANKRD11, TUBG2, VPS52, CEACAM6, ZNF823,
NFE2L3, TMSB15A, EIF3E, PPP3R1, MRPL49, BTF3, COQ4, SPAG5, H2AC6, ZNF85, DYNC2LI1, SYT15, TOMM20, ATP2B1, EIF1AY, ARF1, MPHOSPH6, TFB2M, ZBTB26, METTL5, MCM10, MRPL38, TMEM183A, ELOVL1, KDM5B,
GEN1, TIGD4, ANP32B, TUFM, RMP24, ANTXRL, KRTAP10-9, CDIPT, BRPF3, RPRD2, BMP2K, CCDC174, GTF2A1, CABCOCO1, MATR3, BTAF1, ARL1, NDUFB10, METTL3, PPP6R3, ACSL4, SLC25A5, DENND10, OCIAD1, AIRIM,
NOP14, NARS2, DSCR4, POLR2M, PTP4A1, THAP5, ARHGEF12, CFAP20, ORC5, LCE3D, SNRNP48, PRAC1, LCE2B, PNISR, AFG2B, UBA6, HSPE1, BACC1, NCAPH, MED17, PNPT1, GGPS1, GTF3C4, UBE2G2, HSPD1,
ADAMTS3, MYBBP1A, HSD17B10, THUMPD1, ACO1, KRTAP4-8, CENPI, ANKRD36, ADAT3, PRG4, CIRSR, F9, CD3D, CENPL, TFPT, ELP1, GTF3C3, DLD, UQCRB, OXA1L, ME1, KLF16, REV3L, CUL1, CENPT,
TMEM69, NAA25, INTS10, OSTF1, QRSL1, ARPC2, SGCB, CENPC, ATF6, IRF2BP2, LIN28B, CLOCK, RMND1, PSMF1, PIH1D2, ALG5, VDAC2, USP15, EOLA1, DNLZ, YARS2, MSL1, ANXA8L1, PIGK, ESR1,
PSMD8, CAD, SAMM50, CHIC2, ASCC3, HNRNPA3, PDE7A, KISS1, NFYA, TTI1, NOMO1, CCDC112, MVK, EIF4G2, TBCA, MCMBP, MRPL40, CFLAR, FBL, FAAP24, PRKACA, RABL3, TTC19, COQ2, PIM1,
GFER, POP4, AATF, RALBP1, FHL5, RDM1, ERBB2, CPSF4, ATP5MGL, LRPPRC, ZSCAN4, ANKRD49, DDX24, DSTN, XAGE3, RNF40, SOFU1, FAM50A, MRPL35, LPA, HIGD2A, UXT, DRD5, TRAM1L1, CPD,
SYCP1, NCK1, TUBB2B, APRT, PLS3, HEPN1, AKAP13, DPPA3, LPCAT3, ERBB3, TBCC, SRSF10, TUT7, RTTN, BTD, PRKAG2, PRRC2A, MRPL17, GLRX, PPIL4, LUC7L2, KRTAP19-6, EXOC5, KNL1, SEC11A,
EFL1, GATB, KRTAP4-6, NOP10, HEXIM1, ACTRT3, NRAS, MTRR, CCDC107, DDX55, DPCD, NXF1, PCMTD1, EIF3K, DDX59, NDUFC2, TDRKH, LSM12, PWP1, SOX9, NT5C3A, HPCAL1, POLE3, XPO6, MIX23,
MRTO4, ARID2, ITGB8, TEFM, XRN2, FAM91A1, ZBED11, ACSL5, MED8, SLC3A2, SNX9, DDX60L, PEX5, HUWE1, RPL28, CENPF, H2AC18, NDUFA11, ASCC1, ARHGEF5, RAB7A

Cells: PEO1 (Ovarian Cancer Cell Line)
Setup: Timecourse, 14 Days
Phenotype: cell proliferation
